Albendazole-Oxide
Homo sapiens, Enrichr library LINCS L1000 Chem Pert Consensus Sigs

Set type: genes differentially expressed after treatment with a drug or compound
Resource: https://maayanlab.cloud/sigcom-lincs/#/Download

Up-regulated or higher (246):
ABHD5 ACTA1 ADH1B ADH5 AGT AHSG AKR1C1 AKR1C2 ALB ALCAM ALDH1A2 ALDH5A1 ALG13 ANKRD28 ANOS1 AP1S2 APOA1 APOB APOC3 APOH AQP1 AQP9 ARG1 ARL4A ARPP21
ASRGL1 ASS1 ATP2B1 ATP8B4 BAALC BAG2 BANK1 BCL11A BCL6 CALML5 CAPN2 CCDC86 CCT2 CD36 CD37 CD55 CD58 CD86 CD99 CEP57 CHIC2 CHRDL1 CHRNA1 CLDN10 CLGN
CNPY2 CPB2 CPM CRABP1 CRK CRYAB CSRP2 CXCL1 CXCL5 CXCL6 CXCL8 CYB5R1 CYB5R2 DESI2 DLK1 DNAJB6 DOK5 DPYSL2 EAF2 EFHD1 EIF5 ELF5 F12 F2RL1 FABP7
FGB FMO3 FOXG1 FRY FTL GABRP GAS1 GAS7 GCHFR GLIPR1 GNAL GNMT GPC3 GPM6B GPR88 GPX7 GREB1 HACD1 HERC6 HLF HMGCS1 HOMER3 HOPX HSD17B6 HSP90AA1
HSPA2 HSPA8 IFI27 IFI44 IFI44L IFI6 IFIT1 IGF1 IKZF1 IL1R1 IL6 IQGAP2 IRF7 IRF9 ISG15 ITGB1BP1 ITIH3 ITPKB ITPR1 KDM3A KLF11 KLF6 KLK11 KLK8 KRT19
KRT23 KYNU LAMP2 LMCD1 LMO2 LMO4 LRIG1 LY75 MAOB MAP3K8 MAPK1 MCFD2 MFAP5 MICAL2 MMP3 MS4A1 MSLN MSMO1 MT1E MT1M MTRF1 MX1 MYBL1 MYBPC1 MYH3
MYLIP NAV2 NCF2 NDP NPAS2 NPTX2 NTRK2 NVL OAS1 ODC1 ORM1 OSBPL8 OSER1 P4HTM PDLIM4 PEA15 PELI1 PIPOX PLAAT1 PLAU PLK2 PLP1 POLD4 PON2 PON3
PPP1CB PRDX6 PRSS21 PSME4 PTN PTPRZ1 PTX3 QRSL1 RASGRP2 RBKS RBM3 RBP4 REL RGCC RGS13 RGS4 RIOK3 RIPOR2 RORA RRAS2 RTN2 RYR1 SCGB2A1 SERPINC1 SERPIND1
SGCE SGK1 SIAH2 SLC15A2 SLC16A1 SLC1A1 SLC2A1 SLC2A5 SLC39A8 SLC47A1 SLC6A14 SLC7A11 SMPX SNAP29 SPOCK1 SPON2 SPP1 SPRY2 STC2 STK26 SYT1 TAGLN2 TARBP1 TBX3 TF
TFAP2C TFPI TMEM158 TNFAIP6 TNNC1 TNNC2 TP53I3 TPBG TRIB2 TSC22D1 TTC17 TTYH1 TUBB2A UCHL1 VRK3 WASHC4 WDR45 XAF1 YBX3 ZBTB16 ZHX2

Down-regulated or lower (245):
A2M, ACAA2, ADGRG6, ADM, AGR2, ANKRD6, AOC1, APBB2, APOLD1, AQP3, ARHGDIB, BGN, BLNK, C1QA, C1QB, C2CD5, CA2, CALD1, CANT1, CASP1, CASP10, CASP7, CCL19, CCL5, CCR2,
CD177, CD2, CD320, CD93, CD96, CDH1, CDH17, CDKN1B, CDS2, CEACAM7, CENPE, CHGB, CHMP4A, CHST15, CLCA1, CLIC3, CLIP2, COL3A1, COL5A2, COL9A3, COTL1, CPVL, CREBL2, CRISP3, CRISPLD2,
CRNKL1, CST7, CSTA, CTSZ, CXCL9, CYCS, CYP1A1, CYTL1, DDHD2, DDX42, DEFA5, DHRS11, DLD, DMBT1, DOCK10, DSP, DUSP5, DYNLT3, EFR3A, EPHA3, EVI2A, FAM13A, FCGBP, FGFR3, FLRT2,
FLRT3, FOXF1, FRZB, FXYD5, GASK1B, GBP1, GCH1, GIMAP4, GIMAP6, GINS2, GNAS, GOLM1, GPRC5A, GRB14, GRIA2, GRK5, GSTZ1, GZMA, GZMK, HARS2, HLA-DMA, HLA-DMB, HLA-DPA1, HLA-DPB1, HLA-DQA1,
HLA-DQB1, HMG20B, HMGN5, HNRNPA0, HNRNPD, HNRNPL, HSD11B2, HSD17B11, ID1, ID3, IDH3B, IGFBP5, IGLL1, IK, IL2RG, INPP4B, IRF1, ISL1, JAG1, JARID2, JUNB, JUND, JUP, KIF20A, LAMA4,
LAMB1, LAP3, LDHB, LEF1, LGALS3BP, LGALS4, LIMA1, LIMCH1, LMNB1, LRRC17, LTF, LY6E, MAN1C1, MANSC1, MARCKSL1, METRN, MFAP2, MGAT2, MGP, MMP9, MRFAP1L1, MTUS1, MUC13, MUC5B, NDNF,
NDRG1, NDUFA5, NEDD9, NID2, NLRP2, NR2F1, NUSAP1, OAT, OLFM4, OLFML3, PANK2, PBLD, PCDH9, PCLAF, PCNA, PCSK1, PCYOX1L, PDCD4, PERP, PGD, PLAC8, PLK1, PLS3, POMZP3, PPARG,
PRF1, PRKAR2B, PRR4, PSCA, PSMG2, PTCH1, PTPRN2, RAB11A, RBM10, REG1A, RGS1, RGS10, RPS4Y1, RRBP1, S100A14, S100A7, S100A8, S100B, S100P, SAT1, SCD5, SCPEP1, SCUBE2, SERPINB5, SERPINE2,
SETBP1, SFN, SLAMF1, SLC20A1, SLC26A2, SLC2A3, SLC37A4, SLC3A1, SLC4A4, SNAI2, SNX5, SOAT1, SRC, SRGN, SRPX, STAB1, STAT1, STIMATE, STK10, STOM, SYNPO, TBC1D9, TCN1, TECR, TFF3,
TGFBR2, THBS1, TIAM1, TM9SF3, TMEM45A, TMPO, TOR1AIP1, TPD52, TPST1, TSPAN12, TSPAN13, TYMS, UBAP2, USP6NL, VCAM1, VDR, VIL1, VOPP1, WLS, ZNF586
